Organism: Homo sapiens
Source: Enrichr library LINCS L1000 Chem Pert
Set type: genes differentially expressed after treatment with a drug or compound
Resource: https://clue.io/

Up-regulated or higher (63):
APMAP, EPS8, PPP6R1, NPBWR2, GORASP2, DDB2, HOXB9, CCT8L2, CIB2, GUF1, DEXI, GP5, NPM1, DYRK1B, AAK1, CCZ1, CDK10, FAM234B, MEIS3P1, CDH17, IL16, PPP1R17, PNLIPRP2, GNAI3, DR1,
IL15, LILRB3, MAP2K2, ZC3H7B, CEP104, ST3GAL6, WDR26, ANXA11, AP3D1, MTMR7, OGFOD1, ARHGAP32, KRT31, DUSP3, HNRNPA3, NBR1, ITGB3, ORC1, MVP, GSDME, ARL6IP1, RARB, NCR3, HLA-DRA, SSBP2,
ECEL1, ARHGAP25, FEV, NR2F6, CBLB, DRAM1, MT1G, HTR3A, PTPN22, GPI, LMX1B, PMPCA, JUN

Down-regulated or lower (89):
- PKLR (pyruvate kinase L/R)
- APOC1 (apolipoprotein C1)
- JADE2 (jade family PHD finger 2)
- GJD2 (gap junction protein delta 2)
- COL4A3 (collagen type IV alpha 3 chain)
- WASHC3 (WASH complex subunit 3)
- LHCGR (luteinizing hormone/choriogonadotropin receptor)
- CCDC85B (coiled-coil domain containing 85B)
- CYP3A43 (cytochrome P450 family 3 subfamily A member 43)
- TBPL1 (TATA-box binding protein like 1)
- NAP1L1 (nucleosome assembly protein 1 like 1)
- DMWD (DM1 locus, WD repeat containing)
- TNFRSF21 (TNF receptor superfamily member 21)
- MPZL1 (myelin protein zero like 1)
- KXD1 (KxDL motif containing 1)
- AQP1 (aquaporin 1 (Colton blood group))
- EPRS1 (glutamyl-prolyl-tRNA synthetase 1)
- SLC19A4P (solute carrier family 19 member 4, pseudogene)
- CHL1 (cell adhesion molecule L1 like)
- HLA-A (major histocompatibility complex, class I, A)
- C3 (complement C3)
- LINC00574 (long independently transcribed non-coding RNA 574)
- MIA2 (MIA SH3 domain ER export factor 2)
- FASTKD5 (FASTK mitochondrial RNA regulator 5)
- RAI14 (retinoic acid induced 14)
- PHGDH (phosphoglycerate dehydrogenase)
- ILK (integrin linked kinase)
- ARFGAP1 (ARF GTPase activating protein 1)
- HAUS7 (HAUS augmin like complex subunit 7)
- FRZB (frizzled related protein)
- CLU (clusterin)
- RFC2 (replication factor C subunit 2)
- CAPG (capping actin protein, gelsolin like)
- ENSA (endosulfine alpha)
- CORO1A (coronin 1A)
- PLOD3 (procollagen-lysine,2-oxoglutarate 5-dioxygenase 3)
- RREB1 (ras responsive element binding protein 1)
- BLMH (bleomycin hydrolase)
- CDK9 (cyclin dependent kinase 9)
- EPOR (erythropoietin receptor)
- BMP10 (bone morphogenetic protein 10)
- CTSD (cathepsin D)
- CCT3 (chaperonin containing TCP1 subunit 3)
- XBP1 (X-box binding protein 1)
- COPS7B (COP9 signalosome subunit 7B)
- FAT2 (FAT atypical cadherin 2)
- SOX11 (SRY-box transcription factor 11)
- EPB41L4B (erythrocyte membrane protein band 4.1 like 4B)
- APBA1 (amyloid beta precursor protein binding family A member 1)
- C2 (complement C2)
- RELB (RELB proto-oncogene, NF-kB subunit)
- RPL18 (ribosomal protein L18)
- CDH3 (cadherin 3)
- FSD1 (fibronectin type III and SPRY domain containing 1)
- CD86 (CD86 molecule)
- BNC2 (basonuclin zinc finger protein 2)
- C1orf35 (chromosome 1 open reading frame 35)
- HOXD10 (homeobox D10)
- IKBKE (inhibitor of nuclear factor kappa B kinase subunit epsilon)
- KEAP1 (kelch like ECH associated protein 1)
- POLD4 (DNA polymerase delta 4, accessory subunit)
- CEP97 (centrosomal protein 97)
- TIPARP (TCDD inducible poly(ADP-ribose) polymerase)
- MLEC (malectin)
- BID (BH3 interacting domain death agonist)
- ELAVL1 (ELAV like RNA binding protein 1)
- ARID4B (AT-rich interaction domain 4B)
- CDC16 (cell division cycle 16)
- IKBKB (inhibitor of nuclear factor kappa B kinase subunit beta)
- CEP68 (centrosomal protein 68)
- ADD3 (adducin 3)
- CAPN9 (calpain 9)
- ANKRA2 (ankyrin repeat family A member 2)
- AMDHD2 (amidohydrolase domain containing 2)
- DENR (density regulated re-initiation and release factor)
- ABHD17A (abhydrolase domain containing 17A, depalmitoylase)
- CLEC11A (C-type lectin domain containing 11A)
- PRAF2 (PRA1 domain family member 2)
- KAT6A (lysine acetyltransferase 6A)
- KLHL9 (kelch like family member 9)
- DPP6 (dipeptidyl peptidase like 6)
- CCL5 (C-C motif chemokine ligand 5)
- COPZ1 (coat protein complex I subunit zeta 1)
- CEACAM7 (CEA cell adhesion molecule 7)
- PAX8 (paired box 8)
- ABCA6 (ATP binding cassette subfamily A member 6)
- PPP1R14B (protein phosphatase 1 regulatory inhibitor subunit 14B)
- MTCL1 (microtubule crosslinking factor 1)
- ATP2A3 (ATPase sarcoplasmic/endoplasmic reticulum Ca2+ transporting 3)

Gene set: CPC002 HCC515 6H-BRD-K56515112 (medrysone)-10.0
